Organism: Homo sapiens
Source: Enrichr library Sciplex Drug Perturbation Signatures 2025
Set type: genes differentially expressed after treatment with a drug or compound
Resource: https://jaspar.elixir.no/

Up-regulated or higher (499):
AUTS2, LIN54, KANK2, METTL23, FANCL, SUCLG2, PHF14, LGALS3BP, UBE2G1, NABP2, GNB1, ENOSF1, ATXN7, TOP2B, TBC1D9B, SQLE, UBXN2A, UBR4, FKBP4, ZNF217, COMMD4, PFDN4, THOC7, CUEDC1, UBE2D2,
ACTN4, NPTN, XPO1, TNPO2, MRPS5, SNX27, RPS23, AGTPBP1, TMEM64, R3HDM1, PRR11, TMEM131, UNKL, TMEM192, ATP6V0E1, ABI2, WDR43, HNRNPC, ZNF609, PARD6B, IDH2, METAP2, TANK, SERPINA3, COPB2,
USP32, VKORC1L1, RARS1, TET3, FANCC, JMJD1C, TMEM268, NUP62, FANCI, NRG3, IQSEC1, ESPN, NCAM2, DIAPH2, PPP1CB, CLIC4, DGKE, LRP1B, BZW2, HS6ST3, PPHLN1, ANKRD17, RAD51C, MSI2, TRIM56,
SCD, ERC1, PRRC2C, SPOP, GRB2, RPL11, GRHL2, NCKAP5, ZCCHC7, BCAS3, NRBP1, PCSK7, ERRFI1, NOP58, AGPAT3, RPS2, FARP1, CLDN4, GNAS, PPM1E, PCLO, TMLHE, RPRD1A, GOLPH3, BUD23,
CNOT6, YWHAZ, DNAJC7, GDNF, LCOR, RALY, CHRNA5, EXOC5, HERC1, PPM1H, NUP160, SDK1, RNF4, DPP8, SHISA5, ATRX, AZIN1, FXYD3, MTHFD1L, LDLR, GPHRA, IRS1, NCOA1, TMEM135, ILRUN,
MYBL2, GFOD2, ATXN3, GATAD2B, AATF, GPATCH4, PAWR, DNMT1, ADAMTS19, LRRFIP2, SH3GLB2, HECW2, N4BP3, NRF1, NINL, PABPC1, RPL3, USP36, CLASP2, AP3B1, ANXA2, GRINA, PEX26, ZNF791, CMSS1,
DLGAP3, TIAM1, ANAPC5, XYLT2, PSMB7, EEF2, CEP15, POLR3C, NT5C3A, PKP4, EIF4G1, PER2, RAB7A, HNRNPU, CSTF3, STXBP3, TYW1, ATXN1, MMS22L, FARS2, YWHAQ, GAPDH, MTG2, NRDE2, VPS28,
TUBB, MAPK1, FTH1, MECP2, UTP4, DSCAM, SLC25A1, ABCA5, TRIM37, ABHD12, CCT2, TM9SF3, CYRIB, DST, NDUFB9, XPO6, WDR33, SSH1, RNF150, MAP7, ITPKC, PPP1CC, DDX49, PTPN1, BBX,
ABL2, FOXK2, POTEF, EPC1, UGDH, MRTFB, PSMB5, SLC7A1, EP400, EPS15, MARK3, IRF2BPL, PRKCA, C1QBP, KIAA1191, MSH3, SPTSSB, CELF1, RPL15, PSMA7, EMP2, KLHL36, ZNRF1, HSPB1, CLPX,
QRICH1, CNNM4, TMEM245, GLE1, EIF4EBP2, RNGTT, PTPRA, IREB2, APP, EIF5, MYO1E, LMBR1, PSMD6, LRPAP1, CTSD, ZNF75A, STC2, NALF1, PARD3, NAV2, YY1AP1, SLC7A6, DNM1, SAMD8, FYCO1,
TENT4B, MYOF, RSL1D1, ALDH7A1, TRAM1, P4HA1, CYP24A1, PPIB, RPS20, TANC2, ZDHHC14, WAPL, PAIP2, LRIF1, WNK1, PROSER2, ADISSP, RPL23A, LRP5, OSBPL10, PHACTR2, ZNF43, MRTFA, RPS19, MTF2,
E2F3, NCAPG2, INSR, UACA, LOC112694756, ZMYND8, RMND5B, TP53, EP300, BRWD1, UBC, CDV3, ZNF367, PES1, PNPT1, GPRC5A, PITPNC1, PCLAF, VPS29, RPS11, AREG, GNA14, RBPMS, NHERF1, NECTIN1,
WDR26, NAV1, SMURF2, AAK1, USP42, SLC7A2, SEC24B, OLA1, COX4I1, CSK, CAND1, SEPTIN7, TUBD1, CEP95, WWC1, IGF1R, IFI27, AIG1, RPS6KB1, PRPF3, CCT3, ZDHHC20, HACL2, ADGRE5, RBM25,
CASZ1, HSP90AA1, NAPEPLD, SEMA4B, MAPK9, HACD1, POLR1B, DEK, TRIO, THRAP3, PRPF4, CA12, TTC3, BCL7A, EEF1A2, VPS45, SSR2, PKM, ERGIC1, SPPL2A, POLE3, POGZ, ZBTB1, NUP107, L2HGDH,
MNAT1, SLC25A42, TPD52L1, USP8, MDN1, MACROD2, SERGEF, MTMR12, SRSF4, AP4E1, CHCHD3, CTBP2, GORASP2, MICAL3, RCOR1, RPLP0, SLC30A9, TIMELESS, XRCC5, SMARCC2, CHCHD2, LARGE1, INTS2, ZDHHC24, OXR1,
BCL2, ARPC4-TTLL3, INPP4B, AXIN1, UHMK1, N4BP2L2, CCNI, PLEKHA5, GNA11, AK1, GNPDA1, ATG7, NOL9, DLG1, OPA3, STAU1, ANKRD13C, PPP1R13B, TUBGCP5, TKT, YWHAE, EXT1, NECTIN2, PPP6R3, H2AZ2,
POLK, BASP1, PRKDC, CERS2, DICER1, BRIP1, APPBP2, ZHX3, CHDH, ARPC1B, IARS1, PDLIM5, SENP5, ZMYM5, ZNF804B, LARP4B, HSF1, NQO1, OSGIN2, CST3, MIPOL1, NR4A1, CSDE1, PLXDC2, BTN3A3,
ATRAID, PSMD2, ATXN7L1, ECHS1, SLC9A2, GNGT1, CNNM2, PCDHB16, PIGU, AGAP1, RABGAP1L, ABHD2, RC3H1, DTNBP1, CALR, NUP133, KHDRBS1, VTI1A, TPM3, ZFR, SLC25A5, REV3L, MUC1, SERF2, RAB21,
GPD2, RPS3, RAP1B, ADPGK, CCDC47, PSMD12, IARS2, NHS, ACTG1, HDLBP, SNX13, DNAJA1, TPD52, TMBIM6, GREB1, LDLRAD4, PTDSS1, RHPN2, NPEPL1, DNMBP, CAPNS1, CENPB, GABPB1, PPP1CA, CD81,
CELSR2, SFXN2, PEDS1, MRPL13, TMED10, PEMT, PARD3B, TM7SF3, SLC25A2, NUCKS1, EIF2AK2, CCNY, KIAA0319L, ZNF117, PTGES2, GAPVD1, SFXN1, FNBP4, NR6A1, RPL18, RTF1, BMPR1A, CSNK1G3, SLC39A11

Down-regulated or lower (499):
NPEPPS, RGS3, RPL28, STC1, MDGA2, TMEM41B, LARP1, CTSA, TRIM27, BAZ1B, ATF6, H3-3B, RSRC1, ANK3, HMG20A, RPLP2, PHYKPL, ARL15, SCAMP1, SNRNP200, COG8, POLR1D, ARID4B, PDXDC1, FBXO34,
SP3, SYCP2, H3C4, ZNF277, FGF12, MYADM, CLDN3, CTNND2, AKAP9, DLG5, RALGAPA1, ARFGEF1, GFRA1, RANBP2, COG5, HDAC8, CCDC88C, LRBA, PXMP2, DEPDC1B, NSD1, TBC1D5, PPP4R1, LYPD6B, PSMA2,
PARVA, STXBP5, TRPS1, FAM174B, ZNF708, ERGIC3, ZKSCAN1, SULF2, PACS1, CHPF, XRCC4, MED27, RPL23, SLC3A2, UBE2E1, MAGI3, SIPA1L1, GATA3, GNA12, TAF3, MAN2A1, ABHD11, MGAT4A, FRMD5, CCNT2,
DNAJC6, SRSF1, KIAA1671, RRAS2, ACIN1, CUL5, CACNG4, MBD5, SSX2IP, CDC73, HNRNPA1, PTBP3, ATP2B1, SLC19A2, SCAF1, STARD13, PCCA, CAMK2D, SYT12, RORA, KPNA2, NFE2L1, IQGAP1, CELSR1, C1QTNF6,
VPS13B, MBTD1, CTNNBL1, INHBA, NBAS, SOS2, PTPRF, CYBA, CLSTN1, OSBPL2, OSBPL8, PUM1, WASHC4, RPL14, SRGAP2, APBB2, GGNBP2, MAZ, ADARB1, HDAC4, CBX5, SLC25A13, SETDB1, ZNF512B, SRRM2,
GOLGA2, ITGB5, SPICE1, CTCF, SERINC1, CENPE, YAP1, SNX29, ATP6V1G1, STRBP, RPS17, SH3BGRL, GPSM2, GLCCI1, ANKS1B, CD63, RDH11, BICRAL, CSNK2A2, TBC1D9, TOM1L2, DSCC1, ZIC1, ZNF718, ST6GALNAC2,
PHACTR4, FGD4, DCAF7, SLC39A6, GTF3C2, VSIG10, GPR107, CEP350, DHX15, BRD4, TEX10, XYLB, NHSL1, SLC24A3, SUPT5H, TAOK1, RANBP9, SLC1A5, FBXW4, UBAP2, XKR6, SCD5, DIPK2A, AGR2, GOLPH3L,
HERC4, SENP6, ANKRD50, CRTC3, ITFG1, KIAA1549, SUMF1, PRP4K, OGDH, GTF3C1, IQCN, PTK2, RGS17, DSPP, EDF1, PPP2R5E, GNAQ, ZBTB43, YARS1, RPS6KA5, AHCYL2, ARID1A, CEMIP2, EVL, CCDC171,
PCDH7, RAPGEF1, AFG2A, LSM14B, TMSB10, PRRC2B, NCOA3, FBXO42, KDM5B, GALNT6, TULP4, ERBIN, LIMA1, TPR, SVIL, PAN3, RPL35A, FAM234B, PRRC2A, PICALM, RPS21, PTRH2, ARHGAP11B, PHC3, KIAA1958,
ARID5B, BRD2, DIP2B, CCDC138, SSR4, KTN1, UBE2H, CSPP1, SLC38A1, EIF2S3, MED13, KITLG, LIN52, ANAPC16, SYTL2, SPTAN1, CLINT1, YAF2, CPA6, MUC16, CLSTN2, FIGN, BCAS1, H2AJ, MTIF3,
LATS2, SRGAP1, SETD5, MDM4, CA4, NDUFA13, RABGAP1, FTSJ3, KIDINS220, DCAF10, ERBB3, NIPBL, ECT2, PRLR, FNDC3A, ELAPOR1, LLGL2, PRKAG1, MPP2, MXD1, PLXNA4, LIMK2, PPP1R12A, KDELR1, VTA1,
TJP3, DLGAP4, RASA2, ERC2, IMMP1L, PEAK1, RPL34, SLC27A3, GABPB2, TFF1, COX6C, GON4L, SMYD3, DCDC2, RPLP1, NPNT, HLTF, PIP4K2A, VCL, AURKA, NDUFC2, TCF25, COMMD10, SAE1, ELOF1,
GPATCH2, RABEP1, PARP6, IFT74, KIF13A, COX5B, RERE, FBXL17, ASH1L, TMEM164, FAM193A, SEC23A, FZR1, ATP6AP1, PACSIN2, ISG15, WDR70, APOD, EPRS1, CALM2, GAREM1, MREG, EFCAB14, AKAP13, SZRD1,
CRYBG1, PGR, ADGRG6, SSH2, CD44, RPS15A, FAM234A, HIVEP3, HIPK1, TGFB2, USP33, AKAP8L, ATXN2, LRIG2, ST3GAL3, PBX3, TOP2A, PSMD7, RBM47, HACD2, MON2, RHOBTB3, ENSA, KMT2A, RAB14,
DNASE1, ZFAND3, PSME1, MAP3K1, SIDT1, CHD6, DAAM1, GLG1, NKTR, RGS6, RRBP1, ASB8, NPDC1, CENPF, NUCB2, FBXW11, JUP, R3HDM2, THBS1, MAML3, TTC6, MAP3K9, TMEM205, GOLGB1, KIF13B,
COA1, P4HB, DDX46, NRCAM, CHD1, FHIT, PRKG1, MED12L, UBR3, PCNT, VAV3, COX6A1, TMEM150C, TOP6BL, SBF2, ENO1, RAB6A, KANSL1, MAST4, ZNF148, EXOC4, PSMD5, SEMA3C, HNRNPR, PLXND1,
STK24, KRT18, RPS24, SLX4IP, FHIP1A, PRMT2, THADA, BCAS4, ARFGEF2, GPC6, CAPN2, IQCK, CCDC117, IGFBP5, RNF216, NEBL, CRIM1, CALCR, PTPRS, CNOT2, TLK2, SLK, SREBF2, GCC2, CTSB,
ARHGAP35, ACTN1, ITGB1, ARHGAP21, GSK3B, HS3ST3A1, NFAT5, SFTPA2, RAB3GAP1, FKTN, RSRC2, CDYL, CCDC91, GFPT1, PLEKHA6, PPP2R5C, RASGEF1B, FBXL19, MAP3K2, TBCD, EVPL, SUCO, TAF1, ZNF586, NFIB,
SCRIB, ERBB4, RNF121, DENR, PCSK1N, CCN5, RPTOR, FCHO2, PCED1B, SYNE2, GLYR1, JARID2, SUPT16H, MBTPS1, MYO9A, SMAD3, TJP2, KPNA3, RYK, SPG21, ATP8B1, NEO1, SAPCD2, GOLGA4, RPL12,
PLCB1, FBP1, NCOA2, CCDC170, DRAM1, ESR1, USP25, CD59, VRK1, GNS, PA2G4, ZNF37A, PGCKA1, PRNP, TXN2, ETFA, PCGF5, B4GALT1, CAMK1D, EIF3H, SH3RF1, MYH9, ICA1, FMN1

Gene set: MCF7 INIPARIB 100NM 24H
